Perturbed factor: DDX5 (DataSet_03_379)
Species: Homo sapiens
Database: KnockTF
Method: differential expression after knockdown or knockout of a transcription factor or cofactor; direction is not given

Most changed genes, in the source's order (500):
ESRP1, FGF21, KLHDC7B, GDF15, BEST1, RLBP1, LRRC15, SYTL1, ITGBL1, SH3BGR, CSTA, MOV10L1, GDAP1L1, FAIM2, PPP1R1A, NIPAL1, JMY, C8orf34, MCF2L, LAMP3, TRIM34, SULT2B1, MAP6, RUNDC3B, CTNNA3,
ALPP, NCAN, KCNMB4, FAM178B, HTR2C, PCDH1, KCNA2, PLCL1, SYCP2, INHA, LDHD, PARD6A, TSC22D3, HLA-DQB1, ICA1, PIK3IP1, FAM167A, CXorf49, CXorf49B, RUNDC3A, ACAP1, RORC, INHBE, TRIB3, FXYD7,
CCT6B, CAV1, SYCP2L, SP7, YPEL3, THPO, ITGAM, PIP5KL1, DHRS2, MIOX, PTPRH, AKNA, EDN2, FUT1, YBX2, ITGAX, RBM44, SGCA, FUT3, CACNG7, CLCNKA, TERT, LGALS12, SACK1H, SEMA4A,
DUSP4, TMEM59L, GJB2, CHGB, MB, KLK10, CDHR5, CHAC1, SH3YL1, B3GALT2, ASAH2B, TGFBR2, PSORS1C1, EPN3, LBP, EPCAM, FYN, HMGCLL1, PDE2A, ARHGAP9, KRT81, LY6K, COL15A1, RFPL2, CPNE8,
COL2A1, PCDHGA11, SLITRK1, TXNIP, NTNG2, CTH, ISG20, KRT80, RAPGEF3, GAB2, LYPD6B, AP1M2, TMEM198, MYT1, SLC4A3, OLFM4, MST1, KCNF1, MYLK2, TMEM145, SGCG, S100A14, PTGDS, OSCAR, DDIT4,
CABP4, TRIM9, GRIK5, SOX9, TSLP, TMEM88, KCNJ12, DUOX1, FLT1, ST6GALNAC5, SEC16B, NEUROD2, DYSF, WDR46, KRT4, DDIT3, CRMP1, CNRIP1, ARHGAP4, FER1L6, PRR5-ARHGAP8, ANKRD24, C6orf163, SYTL3, NFASC,
YPEL5, KRT17, SOST, TPSAB1, HKDC1, PKP2, NOVA2, KCP, GPT, PFN4, XPNPEP2, SLC1A4, CYS1, NTRK1, AMH, TBX15, ADAMTS15, SPMAP2, RAPGEF4, TRIM46, P2RY2, DNAH5, NPHS1, INHBC, TMSB15A,
ODAM, SULT1E1, APOD, PIWIL4, NRL, SP9, DCAF12L2, BMP4, RAB27B, CDKN1C, DGKK, L3MBTL3, VEGFA, PLA2G4C, OTOF, IL23A, COPZ2, TXLNB, ADAM21, TES, PHF21B, TCP11L2, ADM2, PILRA, NUPR1,
VSTM2L, TNFSF4, ELSPBP1, COBL, CCDC144NL, OLR1, C19orf38, SLIT1, CHST9, ZNF177, HSP90AA1, C5AR1, ADAMTS12, LRRTM2, DUSP6, CREB5, MYO15B, DOCK8, POPDC2, FBXW10, SSPN, STX1B, AGT, ASB5, TRIL,
NRCAM, MYH7B, CLSTN2, SESN2, COXFA4L2, RAB39B, PIF1, MRGPRF, REP15, YPEL2, APLF, SOSTDC1, SYP, SSTR2, TMEM86A, P4HA2, PEX39, CD70, TP53INP1, DNAH10, PTGES, SCN4A, CNIH2, UNC5D, DUSP8,
CCPG1, BCO2, MAK, MCF2, CHST5, HRC, AMPD3, FAM110C, ELF3, ADAMTSL2, PROK1, FAM81A, CD14, MAPK8IP2, TINAGL1, ACTA2, TNFSF10, HAPLN3, CYTIP, CA8, ISLR, RSPO2, UNC5CL, GRHL3, ARHGEF33,
TRIM15, FOXN1, COL5A3, SDSL, FITM1, PTGFR, MUC20, COL21A1, LRGUK, NLRP6, KCNK12, PCDHAC1, TIPE3, SDK2, CDH1, GRIN3A, TCAP, LRRC8E, LARP6, ASNS, SFN, PPP1R3C, JUN, SLC6A9, DGCR6,
ZFP92, CPA4, TRIM59, CHP2, POU5F1B, DUXA, ST3GAL6, PELI2, ZYG11A, RBFOX1, ZNF813, TMEM63C, ZBTB32, CELF5, C10orf62, ARHGAP30, CDK15, XKRX, SPATA1, ZMAT1, STXBP5L, RELN, GOLGA7B, VWF, PPP2R5B,
MEIS3, TMC4, GSTO2, IL4R, RERGL, COL13A1, EMILIN2, PDK1, ISLR2, SCNN1A, BHLHE41, KCNT2, HSD17B14, DAB2, ARHGAP6, CCIN, TRIM54, NDN, PCK2, CFHR3, SLPI, ABCC3, CDNF, RIMS3, ARHGEF4,
GABRQ, C2orf81, SYCE1, KRT75, GPRIN3, TBX4, TBX21, CTRL, CTF1, BRSK1, MMEL1, CRYM, CAPS, NOSTRIN, TAGLN, PTK2B, PRSS16, USH1G, TMC8, SFRP1, LUZP2, SLC27A2, ANXA9, MYO3B, FNDC4,
TMEM106A, MYL5, CSPG5, ASB11, FGFBP1, PPP1R15A, SAMD9, ABCG4, TECTA, RANBP3L, FGGY, LPXN, ARSI, LPAR5, EMX1, FLRT1, CLDN9, VLDLR, TMEM158, SFRP4, TGM1, ESPN, CALCR, CPNE6, SHANK1,
ANO1, HRK, STRA6, TSPAN31, TTLL6, CEBPB, TTLL1, CNTFR, PEX11G, DSC1, BDNF, ANK2, OR1F1, MKX, SLC16A4, FHL1, EPHX3, ASPN, DPT, OR1E1, AGAP2, GCNT1, HSPB2, ARPC4-TTLL3, EXTL1,
EYS, GAL3ST2, BCAN, MKI67, CYYR1, PRDM12, PRPH, ATP6V1G2, CLDN7, KCNJ3, ALOX12B, CABP1, CKMT1B, ERCC6L, POLD4, COL8A2, PCDH8, SPATA31H1, C19orf73, HOXB9, ADCYAP1, OCA2, PDZD2, UNC13A, EGR1,
NEDD9, KLF2, SCARA3, OR8A1, WNT5B, WDR31, WDR45, ELANE, KRT8, OAS3, C1QTNF2, SYTL4, CFAP96, VAMP8, PROZ, FRK, GPBAR1, SLC16A11, PGPEP1, APOL1, RASL10A, GPD1, ITGA11, EID3, ACP5,
TFCP2L1, WSCD1, SCN3B, GPR35, CHRNB2, SPARCL1, PRH2, NEFH, GP5, DCAF8L1, TEX14, COL4A6, ABCA12, PRRG4, KLF8, CACNA1B, PLB1, PTGS1, HIF3A, POU2F2, CORIN, MYOM1, EDIL3, F5, SORBS3
